Gene set: GSE131649 6 V 0 HEMIN HUMAN
Species: Homo sapiens
Database: Enrichr library RummaGEO DrugPerturbations 2025
Study: GSE131649
Set type: genes differentially expressed after treatment with a drug or compound
Resource: https://rummageo.com/

Up-regulated or higher (520):
AAK1, ABCB6, ABHD4, ABRA, ABRAXAS2, ABT1, ACBD3, ADGRF4, AEN, AKR1B1, AKR1C2, AKR1C3, ALDH8A1, ALG2, ALS2, APPBP2, ARCN1, ARFGAP3, ARID3B, ARID4A, ARMCX3, ASPH, ATF4, ATG101, ATOSB,
ATP6V0B, ATP6V1C1, ATXN7L3, AUP1, AVPI1, B4GALT5, BABAM1, BAG1, BAIAP2, BATF2, BCAN, BCAR1, BCDIN3D, BCL9L, BIN1, BLOC1S3, BOLA2-SMG1P6, BRMS1L, BRPF3, BTN2A1, C12orf43, C14orf119, C19orf47, C19orf84, C6orf62,
C6orf89, CARD6, CASC3, CCDC174, CCDC186, CCL2, CCNYL1, CD276, CDK2AP2, CDKN2AIP, CDO1, CDR2L, CEACAM8, CEBPE, CHKA, CLEC1B, CLINT1, CLPTM1, CLSTN1, CLU, COPB1, COPB2, COPS5, CPT1C, CREB3L3,
CREB3L4, CREM, CRIPT, CSAG1, CSRNP1, CSRNP2, CTSL, CTSZ, CUTC, CYB5R1, DAGLB, DAPK3, DAXX, DDX20, DDX23, DEDD, DEDD2, DERL2, DHDDS, DIS3, DMAC2, DMTN, DNAJA4, DNAJB2, DPF2,
DPP9, DUSP3, DUSP5, DVL3, EAPP, ECM1, ECSCR, EFCAB14, EFHB, EGFL7, EIF2B4, EIF4E2, EIF5, ELOVL1, EMC3, ENPP3, ERCC4, ESS2, ETV3, EXOSC4, FAM114A1, FAM13B, FAM209A, FAM50A, FAM53C,
FAM8A1, FASTKD5, FBN2, FBXL12, FBXO33, FBXO38, FKBP14, FLNA, FLNC, FOSL1, FOSL2, FOXA3, FTH1, FTL, FTSJ3, GABRQ, GALK2, GALNT6, GBP2, GCLM, GCNT2, GGCX, GLIPR1, GLRX, GNL3,
GNPDA1, GOLGA3, GOLGA8B, GOLPH3L, GOSR2, GPANK1, GPATCH1, GPC1, GPKOW, GPNMB, GRIN2D, GSTM3, HEXB, HEXIM2, HINFP, HLA-E, HMGXB3, HPS5, HROB, HSD17B4, HTATIP2, HTRA3, IDS, IER3, IFI16,
IFT20, IL13, INTS8, IP6K1, IRF7, IST1, ITPKC, ITSN1, IWS1, KANSL2, KCTD11, KCTD2, KDM5A, KIF3B, KLC4, KLHL21, KLHL24, KLHL4, KRT8, LAMC1, LASP1, LINGO3, LMNA, LNP1, LRRC41,
LRRC4B, LRRC8E, LSG1, LUC7L2, LUZP1, LY6G6F, LYPLA2, LYVE1, MAGEA12, MAP1S, MAP7D1, MAPK8IP2, MARCHF7, MAST2, MBOAT7, MCAM, MCEE, MCM5, MCOLN1, MCPH1, MED18, MEPCE, METAP1, MOB2, MORF4L2,
MPZL2, MRPL46, MRPL52, MRPS11, MRTFA, MTCH1, MTRF1L, MTX1, MYL6, MYNN, NANS, NAPG, NAT8, NBPF4, NCR3, NDRG1, NDRG2, NDUFV3, NES, NFKBIE, NFX1, NHLRC4, NLGN3, NLRP4, NOTCH4,
NPLOC4, NQO1, NRBP1, NRIP3, NSFL1C, NUB1, NUMBL, OAZ2, OPTN, OSBP, OSER1, OSGIN1, OTUD5, OTULIN, PALB2, PDLIM4, PEX6, PGBD1, PGF, PGM3, PHF21A, PHLDA1, PHLDA2, PHRF1, PHTF1,
PI16, PI4K2A, PI4KB, PIAS1, PIP4K2C, PLEKHA4, PLEKHM1, PLEKHO1, PLEKHO2, PLPBP, PLPP2, PLPP3, PLPPR3, PNRC1, POC5, POMGNT1, POMZP3, PPP1R11, PPP1R18, PRDM4, PRICKLE3, PRMT5, PROP1, PSG4, PTPN1,
RAB22A, RAB33A, RABGEF1, RAD18, RANBP3, RARS1, RBM22, RBM23, RCN3, RELA, RELB, RENBP, RFPL4B, RHOB, RHOC, RIC8A, RINT1, RNASEL, RNF114, RNF145, RNF34, RNF39, RNF4, RNPS1, RPS6KB2,
RRAGC, RSBN1L, RUFY1, RUNDC1, S100A10, S100A13, SAR1A, SAT2, SCO2, SDC4, SDCBP, SDF2, SEC22A, SEC22B, SEC23IP, SEC24A, SEC24B, SEC24C, SEC24D, SEC31A, SEC61G, SEC62, SELENOK, SELENOM, SELENOS,
SENP5, SERF2, SERPINE1, SERPINE3, SF3B2, SH3BP5L, SHBG, SHC1, SHISA4, SIGLEC9, SIRT4, SLC10A1, SLC10A3, SLC17A7, SLC20A1, SLC2A12, SLC35A2, SLC38A3, SLC39A1, SLC39A7, SLC4A1AP, SLC61A1, SLC66A1, SLCO2B1, SLFN14,
SMCR8, SMG8, SMIM12, SMYD5, SNX19, SOCS5, SPAM1, SPANXA2, SPARC, SPATA2L, SPEM3, SPHK1, SPINT1, SPNS1, SPTY2D1, SQSTM1, SRGN, SRP19, SRP68, SRPRA, STX18, STX3, STX5, SUGP1, TAF6,
TANGO2, TBC1D10A, TBC1D22B, TBCC, TCEAL7, TCEAL9, TENT5B, TERF2, TEX10, TEX19, TFE3, TFRC, TIMCC, TIMM10B, TIMM29, TIMP1, TM2D2, TM4SF1, TM4SF19, TMEM158, TMEM208, TMEM210, TMEM39A, TMEM87A, TMF1,
TNFAIP8L2-SCNM1, TNFRSF12A, TNFSF9, TNNC2, TNNI3, TNXB, TOM1, TOX4, TP53BP1, TRAF6, TRAFD1, TREM1, TRIM27, TRIM5, TRIP4, TRIP6, TSLIG3A, TSPAN31, TSR2, TSSC4, TTC39A, TTC4, TTC9C, TTI2, TUBA4A,
TUBB2A, TULP3, TUT7, U2AF1, UBAP1, UBE2Z, UBN1, UNC13D, UNC50, UPP1, USP11, UTP3, VEZF1, VMA12, VPS11, VWA7, WASHC2A, WDR46, WDR53, WHAMM, WIPF2, YAF2, YIPF3, YIPF5, YKT6,
YPEL3, YTHDF2, YY1AP1, ZBTB38, ZC3H18, ZC3HAV1, ZC3HC1, ZCCHC10, ZFP37, ZFPM1, ZFYVE1, ZKSCAN1, ZNF136, ZNF140, ZNF160, ZNF212, ZNF263, ZNF280A, ZNF281, ZNF292, ZNF3, ZNF385A, ZNF398, ZNF410, ZNF416,
ZNF436, ZNF440, ZNF547, ZNF557, ZNF57, ZNF593, ZNF622, ZNF628, ZNF668, ZNF670, ZNF746, ZNF768, ZNHIT1, ZNRD2, ZSCAN21, ZSCAN32, ZSWIM1, ZSWIM3, ZSWIM7, ZYX

Down-regulated or lower (1036):
ABCA3, ABCC9, ABHD14B, ABO, ACACA, ACAD9, ACBD6, ACBD7, ACLY, ACSBG2, ACSM1, ACVR2B, ADAM19, ADAMTS3, ADAMTSL4, ADCK1, ADCY8, ADD3, ADGRB3, ADGRV1, ADTRP, AGK, AGL, AGO1, AGO2,
AGRN, AGTPBP1, AIF1L, AIG1, AKAP11, AKAP13, AKAP3, AKTIP, ALDH5A1, ALG13, ALG6, AMOTL1, ANAPC1, ANAPC4, ANGEL2, ANKDD1A, ANKFY1, ANKH, ANKRD11, ANKRD26, ANKRD36, ANP32A, AP1AR, AP1S3, AP2A1,
AP3M2, AQP10, ARFRP1, ARHGAP11A, ARHGAP19, ARHGAP22, ARHGAP33, ARHGAP39, ARHGAP8, ARHGEF12, ARHGEF39, ARL6IP6, ARMC12, ARMC3, ARMC8, ASAH2B, ASAP2, ASB1, ASIC1, ASPNAT, ASRGL1, ASTN1, ASTN2, ATG2B, ATP11A,
ATP11C, ATP2B1, ATP7B, ATPSCKMT, ATRNL1, ATXN2L, ATXN3L, AURKB, B3GALT1, BAIAP2L1, BANK1, BARD1, BAZ2B, BBIP1, BCAT1, BCKDHB, BCL11B, BCL2, BCL2L2, BCL7A, BLM, BLTP3A, BMX, BRD10, BRIP1,
BRWD3, BTBD9, BUB3, C10orf95, C16orf95, C1QTNF3, C20orf203, C20orf204, C21orf58, C2CD5, C4orf46, C5orf63, C6orf136, C6orf163, CAB39, CABIN1, CACNB2, CALCA, CAMKMT, CARS1, CATSPER2, CBY1, CCDC148, CCDC18, CCDC61,
CCDC74B, CCDC85C, CCDC88C, CCNB3, CCND2, CCNF, CCNJL, CD2, CD46, CDC42BPA, CDC45, CDC7, CDCA7, CDCA8, CDIN1, CDK2, CDK6, CDPF1, CECR2, CENPA, CENPE, CENPI, CENPK, CENPW, CEP120,
CEP128, CEP131, CEP135, CEP164, CEP192, CEP250, CEP295, CEP70, CEP83, CEP85L, CFAP418, CHAC1, CHCHD7, CHD7, CHML, CHRM3, CHURC1-FNTB, CKAP2L, CLASP1, CLASP2, CLCN5, CLCNKB, CLN6, CLSTN3, CLTCL1,
CMTM4, CNKSR3, CNNM2, CNOT6L, CNTNAP3B, CNTRL, COCH, COL18A1, COL21A1, COL4A5, COL6A5, COPG2, COQ2, COX20, CPAMD8, CR1, CREG2, CROT, CRYBG3, CS, CSNK2A3, CT45A10, CTBP1, CTNND1, CTPS1,
CYB5R5, CYP2D7, CYP2R1, CYP4A11, CYP4V2, CYTH3, D2HGDH, DAZAP1, DCAF8L2, DCBLD2, DCTN1, DCUN1D4, DDHD2, DDIT4, DENND1A, DENND1B, DEPDC4, DEPDC5, DET1, DGKH, DHDDS, DHODH, DHRS11, DICER1, DIS3L2,
DLG1, DLK1, DMD, DMGDH, DNA2, DNAAF9, DNAJC19, DNMT1, DNMT3B, DOCK7, DOCK9, DOP1A, DPH6, DSC3, DUS4L, DVL1, DYNC2H1, DZIP3, E2F2, E2F3, E2F5, E2F7, E2F8, ECPAS, EEF1E1,
EEF2K, EEF2KMT, EHBP1L1, ELAC1, ELFN1, ELOVL2, EML5, ENC1, ENG, ENOSF1, EPB41L2, EPHX2, EPRS1, EPSTI1, ERBIN, ERCC2, ERICH2, ERN1, ESPL1, ESRP1, ETFDH, EVL, EXO1, EXOG, EXOSC8,
EZH2, FAHD2A, FAM149B1, FAM178B, FAM184A, FAM228B, FAM234B, FAM241A, FAM86B2, FANCE, FANCI, FANCL, FAR1, FAR2, FBXO31, FER, FGF13, FGFBP3, FGFR4, FGL1, FKBP5, FKTN, FN1, FOXL2NB, FOXP1,
FRA10AC1, FRRS1, FRYL, FSIP2, FUS, FUT1, FUT7, FXYD7, FYN, GAA, GABPB2, GABRA4, GAD1, GALNT2, GAS2, GASK1A, GBP4, GCDH, GCSH, GDA, GFPT1, GGACT, GGCT, GJB3, GK5,
GLB1L2, GLCCI1, GLUL, GLYAT, GNAQ, GNG2, GOLGA6L9, GOLIM4, GPCPD1, GPHN, GPSM2, GPT2, GRAP2, GRB10, GRHL1, GSE1, GTPBP3, GTPBP6, GXYLT1, GXYLT2, GYPE, H1-10, H1-3, H2AC11, H2AC6,
H2BC11, H2BC12, H2BC26, H2BC4, HADH, HAND2, HAPLN2, HECW2, HELLS, HERC2, HFM1, HGSNAT, HHEX, HIBCH, HIPK2, HIVEP3, HLCS, HMBOX1, HMCN2, HMGB2, HMGB3, HMGN5, HMX3, HNRNPA2B1, HNRNPA3,
HNRNPD, HNRNPU, HNRNPUL2, HOOK2, HOXB8, HOXB9, HPS4, HSPD1, HSPG2, HTR1F, HTR4, HYKK, ICA1, ICAM5, ID3, IDNK, IFT88, IFTAP, IGF1R, IGF2BP1, IGF2BP2, IGF2BP3, IKBKB, IKZF4, IMMP2L,
IMPACT, IMPG2, INCENP, ING5, INVS, IPO4, IPO8, IQGAP3, IQSEC2, IRAK1BP1, ISL2, ITGB3BP, ITPR2, ITPR3, IYD, IZUMO1, JADE1, JAK1, JAK2, JRK, KAT2B, KATNB1, KCNC3, KCNJ11, KCNQ4,
KDM4A, KIAA1614, KIF14, KIF15, KIF1B, KIF2A, KIF2C, KIF4A, KIF7, KIRREL2, KIT, KLF3, KLF9, KLHDC4, KLHL29, KLHL42, KLRC4-KLRK1, KMT5A, KNTC1, KRIT1, KSR1, L2HGDH, LAMB1, LAMP3, LANCL1,
LARGE2, LARP1, LARS1, LAS1L, LBR, LCNL1, LDHD, LEF1, LEPROT, LHX4, LMBR1, LMLN, LMNB1, LMO2, LMO7, LOC100288966, LOC100533997, LOC102724023, LOC102724560, LONP1, LONRF2, LRBA, LRCH2, LRIG1, LRIG2,
LRP6, LRPPRC, LRRC7, LRRFIP1, LSM11, LSM8, LTB4R, LTB4R2, LYRM9, LYSMD4, LZTFL1, LZTS1, MAGI2, MAGI3, MAGOHB, MAML2, MAN2A1, MAP1B, MAP3K13, MAP3K4, MAP3K5, MAP4, MAPDA, MARCHF6, MAST4,
MATK, MC1R, MCCC2, MCIDAS, MCM3, MECR, MED16, MEGF8, METAP1, MEX3B, MFSD2B, MICAL2, MICAL3, MID1IP1, MIDEAS, MKRN2OS, MLLT10, MLLT3, MLLT6, MLXIP, MLXIPL, MMS19, MMS22L, MND1, MNS1,
MNX1, MOB3B, MORC4, MPHOSPH9, MPP3, MPP7, MPRIP, MRC2, MRE11, MRPS25, MRRF, MS4A4A, MSI2, MTA1, MTG1, MTHFD1L, MTHFD2, MTHFR, MTHFSD, MTMR9, MTO1, MTR, MUC19, MVD, MVK,
MYC, MYCBP2, MYH10, MYH9, MYO15B, MYO16, MYO18A, MYO19, MYO1D, MYO1E, MYO3B, MYO5B, MYO6, MYO9A, N4BP2L2, NAB1, NADK2, NAIP, NALF1, NASP, NBAS, NCALD, NCAM2, NCAPD2, NCAPD3,
NCAPG2, NCOA1, NCR3LG1, NDUFA10, NDUFV1, NEB, NEK3, NEU3, NFATC2, NFIA, NFIB, NFKB1, NFYB, NHLRC2, NHSL1, NIN, NIPA1, NKD2, NKX3-2, NLRP4, NLRP6, NOC2L, NONO, NOTUM, NOX5,
NPIPB2, NPIPB7, NR2F2, NR6A1, NRG4, NRM, NSD2, NSMAF, NT5C, NT5M, NUCKS1, NUDT14, NUDT15, NUDT16, NUDT3, NUDT6, NUDT7, NUP210, NUP62CL, NXNL1, ODF2, OGDHL, OGT, ONECUT2, OPHN1,
OR2AT4, OR2B6, OR2G6, OR51B5, OR52A5, OR5H14, OSBPL3, OSBPL6, OXCT1, PABPC1L, PACSIN2, PAICS, PALS2, PAPLN, PAQR4, PARP15, PAX6, PBLD, PBRM1, PCDH11Y, PCDHB13, PCDHGA3, PCDHGA4, PCDHGB2, PCK2,
PCLAF, PCMTD2, PCNX4, PCSK6, PCSK9, PCYOX1L, PCYT2, PDE3B, PDE7A, PDHA1, PEDS1, PERM1, PEX26, PFAS, PFKFB2, PFKM, PGAP3, PHF19, PHF7, PHKA2, PI4K2B, PICALM, PIEZO1, PIF1, PIGO,
PKD1, PKN3, PKP4, PLA2G12A, PLAG1, PLCXD1, PLEKHH1, PLEKHH3, PLXNB3, PLXNC1, POLA1, POLD1, POLD2, POLD3, POLE, POLL, POM121L2, POTEC, POTEE, POTEF, POTEH, POTEI, POTEM, POU4F1, POU4F2,
PPAN-P2RY11, PPARGC1B, PPM1E, PPP1R9B, PPP2R5C, PREPL, PREX2, PRKAR2B, PRKCH, PRKDC, PRKX, PRPF40B, PRR11, PSMG4, PSRC1, PTGR2, PTK2B, PTPDC1, PTPN11, PYCR2, QTGAL, R3HDM1, R3HDM2, RAB11FIP1, RAB27A,
RAB33B, RAB3GAP1, RAB3IP, RABGGTA, RABL6, RAD51AP1, RAD54L, RADIL, RAG1, RALGAPA1, RALGAPA2, RAPGEF5, RASAL1, RASGRP1, RASIP1, RAVER2, RBFA, RBL1, RBM41, RBMS2, RBMX, RBP5, RCC2, RCOR1, RDM1,
REEP4, RELN, RFC5, RFXAP, RGMB, RHBDD1, RHEBL1, RIC1, RIDA, RIMS2, RIMS3, RMDN3, RMND5A, RMND5B, RNF123, RNF144A, RNF214, RNF217, ROBO2, ROCK1, ROGDI, RPGR, RPS6KA3, RPS6KA5, RPTOR,
RSKR, RTTN, RUMY1, RUMY2, RUMY3, RUMY4, RUNX1, RWDD3, RYR1, SACK1A, SAPCD1, SARS2, SASS6, SATL1, SAXO6, SCAI, SCAND3, SCAPER, SCD5, SCG3, SCLY, SCN4A, SEC14L3, SECISBP2, SEMA3F,
SEMA4C, SEMA6A, SENP7, SEPSECS, SEPTIN1, SESTD1, SFI1, SFMBT2, SH2D3A, SH3GL3, SH3KBP1, SH3YL1, SIAE, SIRT5, SKA1, SKIC3, SLC12A2, SLC12A7, SLC16A6, SLC16A9, SLC22A23, SLC25A12, SLC25A34, SLC25A39, SLC25A42,
SLC27A6, SLC2A8, SLC37A4, SLC38A1, SLC39A10, SLC39A3, SLC6A4, SLC75A1, SLC7A1, SLFN12L, SLFNL1, SLX4, SMARCA2, SMARCA4, SMARCAD1, SMARCC1, SMARCC2, SMC1A, SMC3, SMIM10, SMIM19, SMIM38, SMIM5, SMIM8, SMPDL3B,
SNAPC3, SNX5, SOCS2, SOS1, SOX21, SOX5, SOX6, SP5, SPAG6, SPATA17, SPATA24, SPATA31C2, SPC24, SPDL1, SPDYE16, SPDYE2, SPINK9, SPRED2, SPRN, SPTBN2, SRD5A1, SRPK3, SSBP2, SSRP1, ST6GALNAC1,
STARD9, STAT5B, STEAP3, STK11, STK25, STK39, STMN3, STRBP, STRN, STX17, STXBP5L, SULT1B1, SUN1, SUN2, SUPT3H, SVEP1, SYNGAP1, SYT10, TAB3, TADA2A, TAF1, TAF15, TAS2R38, TBC1D14, TBC1D31,
TBCD, TBL1X, TC2N, TCHP, TCP11L1, TDRKH, TEAD1, TEDC1, TEKTIP1, TELO2, TENM3, TESMIN, TF, TFAP4, TFR2, TGFB3, TGM2, THADA, THAP6, THEMIS2, THG1L, THOP1, THRB, TKFC, TLE1,
TLN2, TMCO6, TMED8, TMEM161A, TMEM168, TMEM181, TMEM267, TMEM268, TMEM63B, TMOD2, TMPRSS4, TMPRSS9, TMTC4, TMX3, TOP2A, TOP2B, TPR, TPX2, TRIM14, TRIM45, TRIM66, TRIM67, TSEN15, TSEN2, TSLP,
TTBK2, TTC12, TTC13, TTC21B, TTC31, TTC39B, TTR, TUBE1, TULP4, UBAC1, UGT1A6, ULBP1, UNC13B, USP13, USP37, USP48, UVSSA, VAV3, VCF2, VHL, VPS13A, VPS13B, VPS13C, VPS13D, VPS36,
VPS54, VPS8, VSIG2, VWA8, VWDE, WDHD1, WDR27, WDR35, WDR41, WRAP73, WWOX, XCL1, XK, XNDC1N, XPO5, XRCC2, XYLT1, YBX3, YPEL1, YPEL2, ZBTB37, ZBTB44, ZC3H11B, ZC3H7B, ZC3H8,
ZDHHC21, ZFAND1, ZFHX3, ZFP62, ZFP69B, ZFPM2, ZHX3, ZMYND8, ZNF107, ZNF138, ZNF195, ZNF30, ZNF33A, ZNF33B, ZNF367, ZNF429, ZNF493, ZNF549, ZNF594, ZNF599, ZNF609, ZNF618, ZNF649, ZNF678, ZNF681,
ZNF695, ZNF706, ZNF708, ZNF711, ZNF736, ZNF738, ZNF772, ZNF780B, ZNF891, ZRANB1, ZWINT
